# BRD-K92428232_GSK-461364_HT29_24_h_1.11_um

Organism: Homo sapiens
Source: Harmonizome dataset LINCS L1000 CMAP Signatures of Differentially Expressed Genes for Small Molecules
Set type: small molecule perturbation
Association: gene-small molecule associations by differential expression of gene following small molecule perturbation
Measurement: gene expression by L1000 assay

Increased expression (52):
- 1060P11.3
- AFP (alpha fetoprotein)
- AMDHD2 (amidohydrolase domain containing 2)
- AMIGO2 (adhesion molecule with Ig like domain 2)
- ATF3 (activating transcription factor 3)
- BZW2 (basic leucine zipper and W2 domains 2)
- CCN1 (cellular communication network factor 1)
- CDKN1A (cyclin dependent kinase inhibitor 1A)
- CLU (clusterin)
- CNPY3 (canopy FGF signaling regulator 3)
- DAXX (death domain associated protein)
- DHCR24 (24-dehydrocholesterol reductase)
- DLK1 (delta like non-canonical Notch ligand 1)
- EGR1 (early growth response 1)
- EGR3 (early growth response 3)
- FCMR (Fc mu receptor)
- FOS (Fos proto-oncogene, AP-1 transcription factor subunit)
- FOSL1 (FOS like 1, AP-1 transcription factor subunit)
- FTH1 (ferritin heavy chain 1)
- GDF15 (growth differentiation factor 15)
- HEPH (hephaestin)
- HMGCS1 (3-hydroxy-3-methylglutaryl-CoA synthase 1)
- HOOK2 (hook microtubule tethering protein 2)
- INSIG1 (insulin induced gene 1)
- KYNU (kynureninase)
- LDLR (low density lipoprotein receptor)
- MAFF (MAF bZIP transcription factor F)
- MAST4 (microtubule associated serine/threonine kinase family member 4)
- MSMO1 (methylsterol monooxygenase 1)
- NR4A2 (nuclear receptor subfamily 4 group A member 2)
- OSBPL3 (oxysterol binding protein like 3)
- PDGFD (platelet derived growth factor D)
- PDZK1IP1 (PDZK1 interacting protein 1)
- PFKP (phosphofructokinase, platelet)
- PHLDA1 (pleckstrin homology like domain family A member 1)
- PLAAT3 (phospholipase A and acyltransferase 3)
- PLK2 (polo like kinase 2)
- PRDX2 (peroxiredoxin 2)
- RAP1GAP (RAP1 GTPase activating protein)
- SCD (stearoyl-CoA desaturase)
- SDC4 (syndecan 4)
- SEPTIN9 (septin 9)
- SLC43A3 (solute carrier family 43 member 3)
- SLC7A11 (solute carrier family 7 member 11)
- SNX10 (sorting nexin 10)
- SQSTM1 (sequestosome 1)
- TFF1 (trefoil factor 1)
- TFPI (tissue factor pathway inhibitor)
- TGFBR2 (transforming growth factor beta receptor 2)
- TM4SF1 (transmembrane 4 L six family member 1)
- TRAC (T cell receptor alpha constant)
- ZNF91 (zinc finger protein 91)

Decreased expression (40):
ASPM, CD93, CDC42EP3, CDK1, CENPA, CPS1, CXCL12, EFEMP1, EIF4B, EXOSC4, FCN1, GNG11, GTPBP8, HLA-DQA1, HPGD, KIF11, KIF20A, LST1, LYPLA1, MN1, MOXD1, MSH6, NDNF, NEDD9, NLRP2,
NR2F2, NUSAP1, PLEKHA5, PRAME, PXMP2, SEMA5A, SRGN, TFPI2, TMEM45A, TMPO, TMSB15A, TOP2A, UBE2A, UBE2C, WNT5A
